# Nystatin-134 mg/kg in Corn Oil-Rat-Liver-1d

Organism: Rattus norvegicus
Source: Enrichr library DrugMatrix
Set type: genes differentially expressed in rat or human cells and tissues after a compound
Resource: https://ntp.niehs.nih.gov/drugmatrix/

Up-regulated or higher (280):
Rps10, Havcr1, Myh9, Nek6, G0s2, Rpl39, C2, HSD3B, Tgoln2, Hmgn1, Clu, Rcl1, Psmb10, Cp, S100a9, Creld2, RGD1561181, Gsap, Rab17, Cfi, Gne, Vtn, Nqo1, Isyna1, Rbis,
Rbm8a, Orm1, Ip6k1, Cpn1, Tpt1, Gmppa, Ssr3, Manf, Acaa1b, Cpb2, Tmed2, Mogs, Il6r, Txn1, Tmed7, Slc38a3, Yrdc, Serpina10, Cyp2c22, Furin, Mtarc2, Ptpn11, Gabarap, Ttn, Ssr1,
Tbca, Sdf4, Gck, Pitpnb, Tmem256, Copz1, Ninj1, Bpnt1, Mrpl32, Mxd4, Tp53i13, Wbp1l, Lrp1, Acad8, Gnpnat1, Ssr2, Tram1, F10, Pdia3, A2m, C4bpa, Serp1, C1s, Dnajc15, Guk1,
Nudt4, Nomo1, Retreg1, Rpl32, Hspa13, Npc2, Selenoh, Acadvl, Derl1, Rdh7, Dpagt1, Cyp1a2, Lcn2, Ppp1r3c, Asgr1, Nnt, Lcat, Ccl6, Slc19a2, HIST1H4B, Fkbp11, Slc16a1, Tmem176a, Sult1a1, Kdelr1,
Dnpep, Slc22a18, Rps20, Serpina3n, Bag3, Amigo3, C3, Stat2, Klkb1, Rps19, Ppcs, Smpd1, Tspan12, G3bp2, Tnfrsf9, Gc, Yipf1, Sec23b, Tmed9, Syvn1, Babam2, Tm9sf2, Hao2, Mrpl27, Abhd2,
Mpnd, Uso1, Mrps28, Zfp598, Sod2, Glod5, Fbxw5, Mlec, Acox1, Selenop, Mrps14, Sdf2l1, Mrps7, Kat2b, Bsg, SULT1C1, Srsf11, Hp, Cdh17, Lbp, Srd5a1, Washc3, Tprg1l, Rab5if, Pdia5,
Pccb, Arl2bp, Tyrobp, Stt3b, Sec11c, Chmp5, Tacr1, Sec22b, Rps11, Ebpl, Nherf1, Rpsa, Mgat4b, Ssr4, Eef1b2, Prkar2a, Ubl3, Emc3, Pnpla2, P4hb, Rnf130, Selenof, Icam1, Fmo5, Rab11a,
Oaf, Atp5f1a, Dnajc3, Fasn, Os9, Tnfrsf1a, Yipf5, Copa, Cyb5b, Ccdc167, Prxl2b, Upb1, Serpina11, Plpp5, Col18a1, C17h6orf62-ps1, Idi1, Nlgn2, Erp29, C18h18orf32, Fth1, Csrp1, Gcgr, Arf4, Acss2,
Mvd, Cyp7a1, Atp5mf, Psma6, Tmem208, Smim14, Ube2g2, Plekhb1, Ltap1, Zfp260, Grpel1, Pts, Tm4sf4, Mrps23, Fndc3a, Mvk, Trir, Ei24, C1qb, Sorbs1, Abcb11, Itih3, Ece1, Lurap1l, Rps8,
Rps17, Pcbp1, Stat3, Tmem50a, Hnrnpk, Kdelr2, Nme2, Serping1, Nrbp2, Slc25a10, Fgb, Itih4, Cops9, Ndufa3, Hmox1, Pcolce, Tmem248, Txndc12, Tmem97, Magt1, Pfdn5, Mrpl17, Apoa2, C4bpb, Stap2,
C13h1orf115, C9, Cxxc5, Sar1b, Hsd17b6, Irak1, Lamtor2, Cd302, Cxcl1, Sec11a, Scp2, Eci3, Canx, Cdc50a, Rpl23, Msmo1, Jak3, Pdia4, Mrpl53, Cstb, C1qc, RGD1565157, Cd63, Hspa5, Atp2b1,
C1qa, Park7, Tmem254, Lamp1, Ccdc47

Down-regulated or lower (320):
Nt5e, Mrps25, Fbxo7, Cavin3, Cnppd1, Enpep, Gucy1b2, Slc22a1, Rrp7a, Enpp2, Aldh6a1, Lactb2, C1qbp, Acsm2, Apoe, Prdx1, Ak3, Tcp1, Lamp2, Hsd17b10, Pmvk, Gckr, Fads1, Rida, Cept1,
Nsdhl, Apcs, LOC302085, RGD1309362, Ndufb10, Clcn1, Atp5mc1, Mgmt, Retsat, Prlr, Tln2, Me1, Selenbp1, Lipc, Haao, Cyb5a, Slco2b1, Plg, Nptxr, Ptgis, Perp, CES5, Dynlt3, Fetub, Pecr,
Mrpl9, Osgin1, Abtb2, Ephx1, Hrg, Rnf128, Cyp2f4, Gamt, Arhgef19, Sccpdh, Bzw1, Cib2, Cd14, Akr1a1, Acaa2, Csad, Gspt1, Pigr, Acsl4, Acads, Crem, Atp5mc2, Mgst1, Prodh1, Rps3a,
Abhd14b, Acsl1, Pgam1, Gjb1, UGT1A6, Tmbim6, Vdac2, Cyp4f6, Fahd2a, Depp1, Abi1, Hal, Rcbtb2, Aadac, Mrpl15, Psmb7, Cisd1, Cxcl12, S100b, Nfe2l2, Cmbl, Pfdn1, Cd8b, Enpp3, Psma1,
Psmc5, Lage3, Aldh3a2, Hadh, G6pc1, Pttg1ip, Gars1, Nit2, Sdhb, Rmnd5a, Cycs, Adtrp, Ephx2, Rdh16, Usp3, Rpl12, Hprt1, Shmt2, Bkgd, Atp5mc3, Npm1, Dpp4, Acat1, Stradb, Baat,
Gsta2, Rnase4, Snrnp25, Cox5a, Rbp1, Ppp4r3a, Slc7a9, Ethe1, Cyp3a23-3a1, Cyp2c11, Lias, Fabp7, Crym, Adh1c, Glyatl2, Atp5pb, Gstt3, Cyp2e1, Mif, Pck1, Ldha, Psmg1, Ugdh, Spp2, Aox1,
Tent2, Ibsp, Alad, Sert1, Ptgr1, Hacd2, Psmd2, Cyp3a18, Gclc, Ndufs7, Mbl1, Lhpp, Pnp, Tat, Fcf1, Uox, Fabp1, Gnmt, Use1, Azgp1, Reep6, Gclm, Hacl1, Serpina3m, Tmem14c,
Slco1a1, LOC100125365, Id3, Abat, Adi1, Prodh2, Sod1, Cdo1, Khk, Fbp1, Sds, Tst, Crot, Hoga1, Pgk1, Pebp1, Phb2, Serpind1, Gldc, Dhtkd1, Samm50, Pemt, Dhrs1, Urod, Btf3,
Nipsnap1, Rpl6, Atp5f1c, Acadm, Gbe1, Akr7a3, Ugp2, Slc25a30, Gstm1, Gsta3, Asic3, Dio1, Slc25a3, Pgap6, Taldo1, Mrfap1, Adhfe1, Stac3, Acadl, Rpl10a, Ugt2b15, Macrod1, Ang, Cdh1, RGD1564906, Tubb4b,
Atp5po, Slc39a4, Hspb3, Alb, Creg1, Abcb6, Fads2, Mrpl42, Stmp1, Eif4g2, Ces1c, Acly, Lgals8, Cideb, Mpc1, Dram2, Ftcd, Akr1c14, Ahcy, Rps6, Ces1e, Sult2a1, Kynu, Akr1d1, Gusb,
Slc27a2, Nr1h4, Hmgcs1, Pgrmc1, Alcam, Apoa1, Dpys, Prph, Adipor2, Abcc2, Cyp51, Psmb3, Otc, Serpina3c, Rpl10, Zfp36l1, Serf2, Cyp2c6, Ca5a, Map2k5, Slc37a4, Cth, Mrps35, Mrpl10, Pah,
Tsku, Nme3, Prpsap2, Smad5, Insig2, Grhpr, Fmo1, Fah, Hsd17b2, Ctsc, Ran, Nrep, Bckdhb, Clpx, Slc10a1, Sult1e1, Insyn1, Pon1, Cdc42, Kcna2, Gjd2, Ddc, Ndufb8, Cyp2a2, Pnrc1,
Mcee, Decr1, Psme1, Slc2a2, Ldhal1, Hsd3b7, Psma2, Cdip1, Fbxo9, Psma4, LOC120101643, Hspe1, Ctsf, Apoa5, Pklr, Comt, Mrps5, Prdx2, Apoc1
